Organism: Homo sapiens
Source: Harmonizome dataset LINCS L1000 CMAP Signatures of Differentially Expressed Genes for Small Molecules
Set type: small molecule perturbation
Association: gene-small molecule associations by differential expression of gene following small molecule perturbation
Measurement: gene expression by L1000 assay

Increased expression (111):
LGALS4 PCSK5 MVP RAP1GAP KCTD5 TUBA4A PLA2G15 HEPH UCP2 WDTC1 LGALS1 PIK3CD FAM171A1 CALM1 PSMB9 TRIM2 VAMP1 PRSS3 FCGBP CYLD RORA CDKN1C SOX9 NOSIP LAPTM5
TBXA2R CEACAM5 RTN2 ALDOC RUBCNL GADD45B GSN HPCAL1 GSDMB OPN3 1060P11.3 PCP4 MAN1A1 CORO1A NCAM1 LPIN1 S100P SST ITGA5 TIPARP GRK5 NT5E COTL1 HSPA1A ENAH
SCPEP1 TKTL1 MXRA7 RNF167 CEMIP DEFA5 PEG10 IDI1 RGS16 CKB SAT1 PRUNE2 TMEM255A SGCE GARRE1 STIMATE SEPTIN6 GSTA4 KIF5C NIT1 IL2RG MSN ROGDI TMEM158 STX1A
CEACAM1 LDHB SCG5 GLRX CCND2 EYA1 SERPINB9 REG3A PPARD RFTN1 GPM6A SELENBP1 EDNRA ITGB1 DDIT4 HSD17B6 SLC12A2 IGFBP5 CAP1 MAOB PRKCA OLFM4 PLAU WFS1 PBXIP1
AGT SOBP QPCT FOXO4 IFI27 CCND3 CCL20 STXBP1 OPTN AKAP12 SYNDIG1

Decreased expression (98):
OBSL1, EREG, DEFB1, NPY1R, ALCAM, DMAC2L, TFAP2B, CCNA2, GPNMB, FAM20B, SEC22B, TLCD3A, ATF1, LPAR2, BCL6, YBX3, TFF1, KYNU, IGF1R, SPDEF, KIF14, EIF5, ALDH5A1, MTMR1, MECOM,
KEAP1, ATF5, PDGFA, CBFB, UBE2E3, RBM47, DST, TYMS, COBLL1, ANP32B, RBBP8, IL1R1, ECPAS, DKK1, EFEMP1, ALDH3A1, SNRPE, NDUFA13, DNAJC9, NUP62, STC2, MARCKS, MLPH, ARGLU1, JADE2,
BICD1, S100A2, IRAK1, BCAT1, SUV39H1, AURKA, CDKN1B, CD58, YWHAE, NSMAF, SLC7A1, POSTN, VRK2, GATA3, XBP1, FZD6, DCTD, KLF4, USP34, EPCAM, TMPO, ZBTB20, ALDH1A3, TNS3, HNRNPH1,
THBS4, TBC1D9, CCND1, BEX1, NRIP1, PAK1IP1, AK4, CRYAB, MREG, FBXO11, LOX, GALNT12, SUMO3, PLK1, CYP1B1, EIF5A, GABPB1, C6orf62, COL5A2, TWIST1, STXBP2, CRIM1, ESR1

Gene list: BRD-K11663430_-666_MCF7_6.0_h_10.0_um
